Organism: Homo sapiens
Source: Harmonizome dataset CM4AI KOLF21J CRISPRi Gene Perturbation Atlas
Set type: gene perturbation
Association: gene-gene perturbation associations by differential expression of gene A following perturbation of gene B
Measurement: gene expression by RNA-seq

Increased expression (256):
MAGEB3, SLC5A9, COLEC10, HEATR9, CD14, SPAM1, SPINK4, SPINK7, UGT1A8, HES7, CASP4, CXorf65, EGFLAM, PDE6C, CD93, STAR, POMC, RNASE4, TMEM229B, LIPJ, SOX21, TAS2R31, FPR1, KLHL35, SLFN11,
CST11, KCNJ8, KCNJ2, MUC20, ATOH8, CYP26A1, GALR3, SPX, GYS2, LVRN, EBI3, RHOV, RBP4, FXYD1, LRRIQ4, ZNF343, OCSTAMP, SLC15A5, BMP8B, MFAP4, TRPV6, HCST, SHISA7, RGPD4, MOGAT3,
SCN2A, OXCT2, TTLL9, CD22, ZC3H11C, DEPP1, TMEM275, SMIM41, ALPG, NIBAN3, GNGT2, MT3, RAG1, UNC93A, AANAT, CXCL13, SPACA9, CABCOCO1, TAFA3, SPEGNB, FAM240C, CIMAP1C, SPMIP3, LOC124903372, H4C14,
SMIM43, SMIM31, MINDY4B, TMEM225B, CATSPERZ, AHNAK2, C20orf203, HIVEP3, SCART1, S100B, PIWIL1, LSP1, LECT2, LOC124906892, NPNT, MSX1, OLAH, CCR6, NPIPB7, CNTN6, MROH5, GIPR, NBPF10, PROZ, ASB9,
RDH8, TMEM190, RASD2, PCP4L1, CMKLR1, CD70, TBX10, SERTAD1, CD177, SEMG1, ABCG8, LHX5, MR1, HAMP, GP5, CERS3, CDH17, EBLN1, LRCOL1, PCDHGB5, TOPAZ1, TMEM253, ZNF474, CMTM2, HTR2B,
LDLRAD2, LRRC36, CALY, PCDHGA3, KLHL6, B4GALNT1, FAM209B, ENTPD3, TTC9B, C2CD4A, KLK7, LMOD3, CYP24A1, PDZRN4, KLK14, PSKH2, HLA-DOB, B4GALNT2, LCN2, FAIM2, DMRT2, RASL11A, ADAM8, OAZ3, TF,
SLC52A1, PRDM9, ISLR2, TTC36, PSMA8, MAP1A, PTPN7, PCSK1, SYTL3, BIN2, ASAH2, GLT6D1, SP140L, FRMPD2, PADI4, OR6B1, NEUROD1, PHOX2A, CEACAM20, GJC2, CCDC78, IL32, TAS2R46, MST1R, CXorf58,
ARHGAP40, CITED1, AMER2, ABCA10, LRRC24, RASA4, PTGDS, FITM1, POTEF, SHOX, TRIL, NBPF20, LIPT2, LINGO2, XRCC1, ST3GAL1, POU6F2, KPNA3, F13A1, CIBAR1, PLEKHG2, ACTN2, RMND1, NME4, SLC9C1,
CENATAC, METRN, IL21R, PAX5, NNAT, SPATA12, GARIN2, SPAG1, TNFRSF13C, KIAA2012, DOC2B, SCN3B, PELI2, NCK2, IGSF21, MND1, S100A11, CFAP43, ZNF540, CAMK1G, SLC49A4, HARS1, PRPF39, CCDC47, IRF8,
TBC1D32, TSPAN13, ZSCAN29, HNRNPH2, ANP32E, FSD1L, ARK2C, IARS2, CASD1, SCRN1, PTP4A2, HIBADH, ATP5MC1, LRRC3B, B4GALT1, UNC79, CD74, STRA6, HDAC6, ANKRD36, CHCHD1, BTF3, NSUN5, FYN, ANXA5,
ZNF773, SLC22A17, PPP1R1B, EPHX3, PYCARD, SNTB2

Decreased expression (117):
MOB2, KLK1, C6orf136, STBD1, SCO1, HAPLN4, HGSNAT, SMPD2, EPN3, TRPM1, SFN, AK8, CARD9, CEBPA, SKAP1, MYBPHL, GIP, SLC26A4, ADAM21, ZFYVE28, RNF39, CFAP58, ZNF804B, SNPH, GABRA1,
CYGB, RASSF10, DNAH1, CBR3, DACT3, NPPA, TACSTD2, SLC9A2, SLC11A1, EBF3, DDTL, CNTN3, MROH8, PCDH19, TMEM229A, TAS2R30, KCND3, IGFBP7, MYO3B, OPRM1, KRT86, USP21, MEI4, SMN2, ECSCR,
RSU1, ZNF341, GNG3, KBTBD4, CBLB, WDTC1, PARD3, MPZL3, VPS45, NBPF9, CIP2A, GRIA1, LNP1, ZNF143, COMMD3, GADD45GIP1, SAR1A, PRPF18, OLFML3, EMC1, TRAPPC14, FOXJ2, ZNF624, RARB, ZNF799,
NUP107, SPDYE2, SFR1, GPCPD1, FAM53A, UBE2E3, SLC25A19, EBLN2, KIZ, ZNF841, CHEK1, NOL4L, SEMA3C, TMEM150A, HCFC2, AP4S1, ANKRD44, FAM24B, ZHX3, GPR143, SNAP29, PSME3, NDUFB3, ZNF527, PPP1R3E,
PCSK4, HBQ1, ZNF304, UAP1, METTL15, RNPS1, SORCS3, EML5, GAS2L1, NSMCE2, NUDT9, SACK1G, ANKRD17, XPO1, TANGO2, CCDC97, ARL16

Gene list: ADPRM
ADP-ribose/CDP-alcohol diphosphatase, manganese-dependent.  (NCBI Entrez Gene Database, 56985)
